LJP005 HS578T 3H-WH-4-025-3.33
Homo sapiens, Enrichr library LINCS L1000 Chem Pert

Set type: genes differentially expressed after treatment with a drug or compound
Resource: https://clue.io/

Up-regulated or higher (29):
ALDH1A3 APOD ASS1 BLNK CELF2 CYP1B1 DDIT4 FNBP1 GAS1 GBP2 GREB1 HMOX1 ID2 KLHL21 MB NFIL3 PIK3R1 PTGES RAD9A RARRES1 RGS2 RUNX3 S100A10 SFRP4 SNX11
SOX4 TFAP2B TMPRSS2 TSC22D3

Down-regulated or lower (46):
HBEGF, HMGA2, CCL2, CXCL14, AQP1, FOSL1, IER3, NR4A3, ESR1, EREG, CXCL8, MMP9, PHLDA2, SRPX, ID4, PTX3, UGCG, CDH2, PMAIP1, CHIC2, S100P, FABP4, PTGS2, GADD45A, BEX1,
TSPAN7, MYC, MAFF, IL6, ARG1, EDN1, TLR4, DKK3, CCL20, CD36, WASF3, SLIT2, SOX9, NEFL, STC1, PHLDA1, DUSP6, FILIP1L, TNC, JUN, EIF5
